Organism: Homo sapiens
Source: Harmonizome dataset LINCS L1000 CMAP Signatures of Differentially Expressed Genes for Small Molecules
Set type: small molecule perturbation
Association: gene-small molecule associations by differential expression of gene following small molecule perturbation
Measurement: gene expression by L1000 assay

Increased expression (17):
MTSS1, TSPAN13, PAPSS2, OSBPL10, CXCL2, GJA1, MAP7, AKR1C1, NEAT1, DUSP5, NUPR1, BZW2, SQSTM1, WIPI1, NPC1, HLA-B, PTGS2

Decreased expression (7):
- CDKN1B (cyclin dependent kinase inhibitor 1B)
- TLCD3A (TLC domain containing 3A)
- TYRP1 (tyrosinase related protein 1)
- MAGEA6 (MAGE family member A6)
- MAGEA3 (MAGE family member A3)
- PFN2 (profilin 2)
- UBE2S (ubiquitin conjugating enzyme E2 S)

Gene set: BRD-A19633847_PERHEXILINE MALEATE_PC3_24.0_h_10.0_um
